Gene set: clomifene-6648
Species: Homo sapiens
Database: Harmonizome dataset CMAP Signatures of Differentially Expressed Genes for Small Molecules
Set type: small molecule perturbation
Association: gene-small molecule associations by differential expression of gene following small molecule perturbation
Measurement: gene expression by microarray

Increased expression (98):
- KHDRBS2 (KH RNA binding domain containing, signal transduction associated 2)
- STMN4 (stathmin 4)
- SLC10A2 (solute carrier family 10 member 2)
- TCEAL2 (transcription elongation factor A like 2)
- SPARCL1 (SPARC like 1)
- CACFD1 (calcium channel flower domain containing 1)
- MYH8 (myosin heavy chain 8)
- HOXC5 (homeobox C5)
- DDN (dendrin)
- MORN1 (MORN repeat containing 1)
- SULT1E1 (sulfotransferase family 1E member 1)
- CLMN (calmin)
- DUOX2 (dual oxidase 2)
- C8A (complement C8 alpha chain)
- PCDHB13 (protocadherin beta 13)
- CDKL1 (cyclin dependent kinase like 1)
- PHF24 (PHD finger protein 24)
- SRD5A2 (steroid 5 alpha-reductase 2)
- GNRH1 (gonadotropin releasing hormone 1)
- CADM4 (cell adhesion molecule 4)
- JAG1 (jagged canonical Notch ligand 1)
- SCN11A (sodium voltage-gated channel alpha subunit 11)
- KIR2DL1 (killer cell immunoglobulin like receptor, two Ig domains and long cytoplasmic tail 1)
- MT1M (metallothionein 1M)
- TNS4 (tensin 4)
- SLC6A9 (solute carrier family 6 member 9)
- PDCD6 (programmed cell death 6)
- CACNG1 (calcium voltage-gated channel auxiliary subunit gamma 1)
- DYNC1LI2 (dynein cytoplasmic 1 light intermediate chain 2)
- TSGA10 (testis specific 10)
- GIP (gastric inhibitory polypeptide)
- CEACAM3 (CEA cell adhesion molecule 3)
- FGB (fibrinogen beta chain)
- GPM6A (glycoprotein M6A)
- FGF18 (fibroblast growth factor 18)
- PALM (paralemmin)
- LLPH (LLP homolog, long-term synaptic facilitation factor)
- CBS (cystathionine beta-synthase)
- LOX (lysyl oxidase)
- SPO11 (SPO11 initiator of meiotic double strand breaks)
- LMNA (lamin A/C)
- ICOSLG (inducible T cell costimulator ligand)
- CAPN3 (calpain 3)
- MAGEA5P (MAGE family member A5, pseudogene)
- KLHL22 (kelch like family member 22)
- FBXO40 (F-box protein 40)
- PTPN11 (protein tyrosine phosphatase non-receptor type 11)
- PROZ (protein Z, vitamin K dependent plasma glycoprotein)
- CD247 (CD247 molecule)
- MTMR7 (myotubularin related protein 7)
- MAG (myelin associated glycoprotein)
- DDX28 (DEAD-box helicase 28)
- ZCCHC14 (zinc finger CCHC-type containing 14)
- GJC2 (gap junction protein gamma 2)
- HBB (hemoglobin subunit beta)
- IL1RN (interleukin 1 receptor antagonist)
- AFDN (afadin, adherens junction formation factor)
- TLX3 (T cell leukemia homeobox 3)
- L3MBTL1 (L3MBTL histone methyl-lysine binding protein 1)
- KEL (Kell metallo-endopeptidase (Kell blood group))
- CAMKV (CaM kinase like vesicle associated)
- CXCR6 (C-X-C motif chemokine receptor 6)
- NOX1 (NADPH oxidase 1)
- LRRN3 (leucine rich repeat neuronal 3)
- UPK2 (uroplakin 2)
- RDH8 (retinol dehydrogenase 8)
- ADAM22 (ADAM metallopeptidase domain 22)
- RREB1 (ras responsive element binding protein 1)
- ALDOB (aldolase, fructose-bisphosphate B)
- GPNMB (glycoprotein nmb)
- TBL1Y (transducin beta like 1 Y-linked)
- HAAO (3-hydroxyanthranilate 3,4-dioxygenase)
- LILRA2 (leukocyte immunoglobulin like receptor A2)
- PBOV1 (prostate and breast cancer overexpressed 1)
- TSC22D3 (TSC22 domain family member 3)
- AKAP13 (A-kinase anchoring protein 13)
- SMAD6 (SMAD family member 6)
- CSF1 (colony stimulating factor 1)
- PDIA2 (protein disulfide isomerase family A member 2)
- CHRNA6 (cholinergic receptor nicotinic alpha 6 subunit)
- ZNF688 (zinc finger protein 688)
- NCOR2 (nuclear receptor corepressor 2)
- WNT16 (Wnt family member 16)
- C2CD2L (C2CD2 like)
- ICA1 (islet cell autoantigen 1)
- PARP8 (poly(ADP-ribose) polymerase family member 8)
- ADAM7 (ADAM metallopeptidase domain 7)
- EPS15L1 (epidermal growth factor receptor pathway substrate 15 like 1)
- DOK4 (docking protein 4)
- SSX3 (SSX family member 3)
- SLC2A1 (solute carrier family 2 member 1)
- TEF (TEF transcription factor, PAR bZIP family member)
- DCHS2 (dachsous cadherin-related 2)
- PDE11A (phosphodiesterase 11A)
- FOS (Fos proto-oncogene, AP-1 transcription factor subunit)
- SPANXC (SPANX family member C)
- BAIAP3 (BAI1 associated protein 3)
- TMEM74B (transmembrane protein 74B)

Decreased expression (97):
- AAAS (aladin WD repeat nucleoporin)
- ARHGEF16 (Rho guanine nucleotide exchange factor 16)
- ATAD5 (ATPase family AAA domain containing 5)
- ATP8B1 (ATPase phospholipid transporting 8B1)
- BATF3 (basic leucine zipper ATF-like transcription factor 3)
- BTF3P12 (basic transcription factor 3 pseudogene 12)
- C17orf75 (chromosome 17 open reading frame 75)
- CBX4 (chromobox 4)
- CCT6B (chaperonin containing TCP1 subunit 6B)
- CCZ1B (CCZ1B vacuolar protein trafficking and biogenesis associated)
- CLCN5 (Cl-/H+ antiporter 5)
- CLDN1 (claudin 1)
- CLN6 (CLN6 transmembrane ER protein)
- CLUHP3 (CLUH pseudogene 3)
- CNGA1 (cyclic nucleotide gated channel subunit alpha 1)
- CNIH3 (cornichon family AMPA receptor auxiliary protein 3)
- CYP7B1 (cytochrome P450 family 7 subfamily B member 1)
- DDX60 (DExD/H-box helicase 60)
- DENND4A (DENN domain containing 4A)
- DHX35 (DEAH-box helicase 35)
- DSPP (dentin sialophosphoprotein)
- E2F8 (E2F transcription factor 8)
- EFNA3 (ephrin A3)
- EMP3 (epithelial membrane protein 3 (MAM blood group))
- EN2 (engrailed homeobox 2)
- ENTPD5 (ectonucleoside triphosphate diphosphohydrolase 5)
- ENTPD7 (ectonucleoside triphosphate diphosphohydrolase 7)
- FKBP5 (FKBP prolyl isomerase 5)
- FSTL3 (follistatin like 3)
- GDAP1 (ganglioside induced differentiation associated protein 1)
- GEMIN8 (gem nuclear organelle associated protein 8)
- GINS4 (GINS complex subunit 4)
- GSTCD (glutathione S-transferase C-terminal domain containing)
- GUCY1B2 (guanylate cyclase 1 soluble subunit beta 2 (pseudogene))
- H1-4 (H1.4 linker histone, cluster member)
- H2AC18 (H2A clustered histone 18)
- HAUS6 (HAUS augmin like complex subunit 6)
- HDAC11 (histone deacetylase 11)
- HDAC7 (histone deacetylase 7)
- HMOX1 (heme oxygenase 1)
- HOXC8 (homeobox C8)
- IFT70A (intraflagellar transport 70A)
- INO80D (INO80 complex subunit D)
- KMT5A (lysine methyltransferase 5A)
- KPTN (kaptin, actin binding protein)
- KRT8P12 (keratin 8 pseudogene 12)
- LHPP (phospholysine phosphohistidine inorganic pyrophosphate phosphatase)
- LMNB1 (lamin B1)
- LMO7 (LIM domain 7)
- MAP3K2 (mitogen-activated protein kinase kinase kinase 2)
- MAP4K2 (mitogen-activated protein kinase kinase kinase kinase 2)
- MATCAP2 (microtubule associated tyrosine carboxypeptidase 2)
- MBTD1 (mbt domain containing 1)
- MCC (MCC regulator of Wnt signaling pathway)
- MED31 (mediator complex subunit 31)
- MFHAS1 (multifunctional ROCO family signaling regulator 1)
- MGC12488
- NOCT (nocturnin)
- NRTN (neurturin)
- NXPH4 (neurexophilin 4)
- OLFML3 (olfactomedin like 3)
- PACS1 (phosphofurin acidic cluster sorting protein 1)
- PARD6A (par-6 family cell polarity regulator alpha)
- PARM1 (prostate androgen-regulated mucin-like protein 1)
- PITPNM1 (phosphatidylinositol transfer protein membrane associated 1)
- PLD2 (phospholipase D2)
- PLEKHF1 (pleckstrin homology and FYVE domain containing 1)
- PLEKHO1 (pleckstrin homology domain containing O1)
- PSMB9 (proteasome 20S subunit beta 9)
- PYCR3 (pyrroline-5-carboxylate reductase 3)
- RAB35 (RAB35, member RAS oncogene family)
- RNF126P1 (ring finger protein 126 pseudogene 1)
- SCGB2A2 (secretoglobin family 2A member 2)
- SETMAR (SET and mariner transposase domain methyltransferase)
- STARD3 (StAR related lipid transfer domain containing 3)
- STON1 (stonin 1)
- TENM1 (teneurin transmembrane protein 1)
- TIMM50 (translocase of inner mitochondrial membrane 50)
- TINAGL1 (tubulointerstitial nephritis antigen like 1)
- TMEM156 (transmembrane protein 156)
- TRIM58 (tripartite motif containing 58)
- TRMT2A (tRNA methyltransferase 2A)
- TUBA3C (tubulin alpha 3c)
- UBIAD1 (UbiA prenyltransferase domain containing 1)
- URGCP (upregulator of cell proliferation)
- USP27X (ubiquitin specific peptidase 27 X-linked)
- XRCC2 (X-ray repair cross complementing 2)
- ZBTB39 (zinc finger and BTB domain containing 39)
- ZNF205 (zinc finger protein 205)
- ZNF230 (zinc finger protein 230)
- ZNF34 (zinc finger protein 34)
- ZNF510 (zinc finger protein 510)
- ZNF528 (zinc finger protein 528)
- ZNF671 (zinc finger protein 671)
- ZNF768 (zinc finger protein 768)
- ZNHIT2 (zinc finger HIT-type containing 2)
- ZW10 (zw10 kinetochore protein)
